# Liver cirrhosis biopsies fibrosis mscs, PMC6830330 (Table1)

Organism: Homo sapiens
Source: Enrichr library Table Mining of CRISPR Studies
Set type: hits from tables of published CRISPR screens

Genes (42):
NNMT, THY1, CDH6, ITGA11, CDH2, ITGA2, ITGA4, ITGAE, NES, SOX2, CD55, ITGA3, ITGA7, ITGA5, ACTA2, CDH24, CD44, CD46, ZFP42, CYP1A2, CDH4, HNF4A, SOD3, FN1, CDH22,
GLUL, GSTP1, ITGAV, RNASE4, SOD1, POU5F1, CD274, ENG, ITGA6, ITGA1, GGT1, CDH11, CD59, NECTIN2, CYP1B1, CD200, AFP

Study: PMC6830330
